Organism: Homo sapiens
Source: CM4AI KOLF21J CRISPRi Gene Perturbation Atlas, Harmonizome

Up-regulated genes (228):
AADAC ACSBG2 ADAT3 ADRB2 AEBP1 AGPAT1 AGR2 AGT AKR1B10 AKR1B15 AMN ANKRD28 ANXA8 AQP1 AREG ARL6 ARMC3 ASB5 ATG14 BCAS1 BEND2 BLTP3B BPIFB1 CACNA1S CAPG
CBLN3 CCDC27 CD180 CD22 CDH19 CEBPE CELA2A CFAP47 CFAP65 CFAP97D2 CH25H CHIT1 CHM CHRD CHRNB3 CIST1 CLCN6 CLDN16 CLEC14A CLEC2B CLEC7A CLIP3 CMTM5 CNTN6 COLEC10
COX7A1 COX7B2 CRYGB CSTF2T CYC1 CYP2C8 DAW1 DCST1 DDX53 DMRTC1 DNAJC5B DYNAP DYTN ERVV-1 FAM162A FAM177A1 FCN3 FGD2 FGF5 FLYWCH1 FMO2 FOXD4L5 FUT4 GAREM2 GATA5
GLS2 GNG11 GPATCH4 GPN1 GPR26 GPR52 GPR61 GPR83 GPX6 GSK3B GTSF1 GYPB H1-6 HACL2 HDAC3 HHLA2 HLA-DRA HMGB4 HMGCLL1 HOXA10 HPD IDH1 IER5L IGFL3 IL18RAP
IL22RA1 JHY KCNC4 KCND3 KCNJ1 KDELR1 KISS1 LAG3 LAMB4 LCN12 LCT LHX3 LRTM2 LYPD5 MAGEC3 MAMLD1 MARCOL MBTPS2 MGAT2 MGRN1 MINDY4B MISP MKRN3 MRPL13 MUCL1
NFKBIA NLRP3 NME3 NPIPB7 OGG1 OR10A2 OR3A3 OR4D9 ORM2 OTOP3 P2RX6 PAGE2 PAH PCBD1 PCDHGB3 PDF PEAR1 PFDN2 PGC PGK1 PKD2L1 PKP1 PLAAT4 POLE3 PON3
PPDPFL PRB1 PRG2 PROP1 PRPH PRR4 PTP4A1 RAB6D RBM20 REP15 RGL2 RGS4 RHCG RNASEK RNF145 RNF222 RNPS1 ROPN1 RPL10A RPL14 RPS13 RPS8 SCEL SCN2B SCNN1B
SDR16C5 SDR9C7 SERHL2 SERPINC1 SFRP4 SIRPB2 SKOR2 SLC26A4 SLC31A2 SLC52A1 SLC7A13 SLFN5 SPACA4 SPATA22 SPDYC SPDYE2B SPEGNB SPHKAP SPINK4 SPON2 SPRR2F SRGAP3 SRMS SUFU TAF9B
TAS1R1 TEX101 TEX46 TFPI TMCO2 TMEM132C TMEM275 TMEM40 TMEM72 TMPPE TNIP3 TNR TRIM50 TRPC5OS TSPAN19 TUBB8 UBE2D3 UBE2NL UBXN10 UTP6 VN1R2 WNT11 ZFP36L1 ZNF143 ZNF200
ZNF329 ZNF655 ZNF726

Silenced gene: ELOVL5
